# Danazol

Organism: Homo sapiens
Source: Enrichr library LINCS L1000 Chem Pert Consensus Sigs
Set type: genes differentially expressed after treatment with a drug or compound
Resource: https://maayanlab.cloud/sigcom-lincs/#/Download

Up-regulated or higher (243):
ACSL1, ACTA1, ADA, AMOTL2, ANGPTL2, ANK2, ANKRD10, AP5M1, APPBP2, ARHGAP29, ARHGEF2, ASNS, ASPN, ASRGL1, ASS1, ATP1A2, ATP2A2, AZU1, BEX1, BEX4, BHMT2, BMI1, BMPR1A, BRD4, C2CD5,
CA3, CALCA, CALCB, CALML5, CAP2, CCDC86, CCL20, CD93, CDC20, CDC45, CDH6, CDO1, CELF1, CEP170, CFH, CHAC1, CHMP6, CILP, CLEC3B, CLGN, CLIC4, CLINT1, CNIH4, CNOT7, COL3A1,
COL5A2, COL6A2, CP, CREB3L2, CRISP3, CRY1, CRYAB, CTBP2, CTSG, CUX1, CXCL2, CYCS, CYP26B1, DAPK1, DCLK1, DCN, DDX21, DDX39A, DEGS1, DICER1, DLC1, DNAJB14, DOCK4, DPP4, DUSP3,
EDRF1, EEF1A2, ELANE, EML3, ENPEP, ERLIN1, FAM120A, FGB, FGG, FIS1, FKBP11, FLG, FMOD, FNBP1, FNDC3B, FRZB, FUT1, GALNT14, GCNT3, GLRX2, GNG11, GOLT1B, GPX3, GUCY1A1, GULP1,
HELLS, HMOX1, HOXB2, HOXC6, HSD17B2, HSPA1A, HSPB8, HYOU1, ICAM2, IDE, IDH3A, IFI27, IFI44, IFI44L, IFRD1, INHBE, ISG15, ITGB2, ITIH5, JTB, KCND3, KHDRBS3, KLC1, KLHL41, KMT5B,
LMO2, LPCAT1, LSM5, LUM, LY6E, LYZ, MAGED1, MAN1A2, MAPK6, MBP, MEOX1, MFAP4, MFAP5, MMP2, MN1, MRPL12, MTRR, MX1, MX2, MYOC, NLGN4X, NNMT, NOTCH2, NOTCH2NLA, NPTX2,
NUDT9, NVL, P2RY14, PCLAF, PCSK5, PDE10A, PDE4DIP, PDGFRL, PDLIM3, PDLIM5, PDZK1, PDZRN3, PEG10, PHACTR2, PIEZO2, PLA2G2A, PLAC8, PLCB1, PLEKHM1, PLK1, PLK2, PLN, PMM2, PNMA2, POLE2,
POLR3B, PPP1R1A, PPP2R5E, PRKCB, PROM1, PSAT1, PTP4A3, PTPN13, PTS, PXDN, PYROXD1, QKI, RAB11FIP2, RAB4A, RBM26, RBPMS, RCAN2, REEP1, REV3L, RGS5, RNF139, RTN2, RUFY3, S100P, SACS,
SCAF4, SEC24B, SLC19A2, SLC26A2, SLC30A1, SLC38A1, SLC4A4, SLURP1, SMPDL3A, SOX11, SPEN, SPINK1, SPINK2, SPON2, STAT1, STON1, STUB1, TARP, TASOR2, TENT5C, TFPI2, TIMM17B, TIPARP, TMED5, TMEM165,
TMPRSS3, TNFAIP6, TPP2, TPPP3, TRAM1, TRIB3, TTN, TUBGCP3, TYROBP, USO1, VPS72, VTCN1, WASL, WTAP, XBP1, ZBTB18, ZBTB20, ZIC1

Down-regulated or lower (247):
LEF1, ITGB4, GRAMD2B, FBP1, PRAME, PLPP3, TGFBR2, SERPINE2, CD59, LRRN3, BHLHE41, ADM, PGAP3, ZMAT3, PLEKHB1, COG7, NPL, PAX5, MED6, TKTL1, ANXA1, CLU, SATB2, SDC4, TACSTD2,
IL7R, REL, IGFBP2, TNFSF10, QDPR, CEMIP, BMP7, ABCC3, TP63, TBX3, SLC22A4, GPNMB, SLC27A2, WEE1, NLRP2, FGFR3, VDAC1, KRT5, KRT15, SH3GLB2, GM2A, SSBP2, S100A2, PIP5K1B, ST14,
CDH1, FERMT1, DKK3, B3GNT2, HLA-B, SERPINI1, HSD11B2, EZR, CD74, RUBCNL, PKM, P4HA2, SCPEP1, CCK, NOX1, IL21R, DIRAS3, ID2, ADAT1, RNF43, SHC1, HLA-DRB1, IFI16, CXADR, GSTZ1,
EBP, NR2F1, RNF167, MLF1, EFNA3, MAPK13, HAT1, TKT, CAPG, LDLRAP1, ID3, KIF5C, ENPP2, SAT1, ITGA6, DIPK1A, VSNL1, SPTBN1, MMP12, CSGALNACT1, DLK1, LAMP3, NT5E, SIRT3, CAV2,
MET, PHLDA2, YWHAQ, RPL14, EEIG1, AMIGO2, CD44, PAK1, NCKIPSD, PCYOX1, CD81, KRT7, CCR7, UBXN7, RBP1, ATP6V1H, KCNN4, ALDH5A1, GRB7, ST6GALNAC2, MARCKSL1, DEPTOR, GSDME, HSPD1, SCD,
CAMK2N1, AQP3, CA2, TRIM29, KRT17, NFE2L3, VEGFC, MAGEA3, LTBP2, PRKACA, RARRES1, MGST3, TCL1A, CAVIN2, SAP18, PHLDA1, ERAP2, LY75, AUTS2, CDK14, MARCKS, FOSL1, HLA-DRA, SP100, PTPRO,
PLEK2, EPB41L4B, CYP4B1, ATP6V1D, CBX7, MS4A1, NPC2, EPCAM, RELB, CDH17, PGAM1, PRDX1, TGIF1, SPINT2, HAUS4, GABRB1, CCDC85B, ARAP2, OXA1L, SH3BGRL, DHCR24, ALCAM, DAXX, WIF1, SFN,
HEPH, CD9, RHOC, ADORA2B, OXTR, CDKN1A, PRPS2, ETHE1, IGBP1, CES1, ADD3, PPOX, GALNT12, GDI2, DSG3, ZFP36L1, PBXIP1, SRPX, FOLR1, PDE8B, GRN, ALDOC, RFC2, KRT6B, P2RY13,
SEMA3C, CNN2, CTSH, TPD52L1, NINJ1, NTRK2, BLNK, QRSL1, AK4, EIF3I, CLEC2D, HSPB1, CST7, KCNQ1, HMGCS2, TRIB2, HMGA1, LBH, RRP8, EIF2S3, DSP, MAMLD1, NEBL, IRF6, LASP1,
PEBP1, MSMO1, NQO1, CPB1, CLCN3, AOC1, LRP4, TRMT2B, PDP1, PCDH9, NDRG2, ENO2, SELENBP1, EPHX2, CTSZ, SOX9, SERPINB5, ANOS1, KRT6A, ID1, CDH3, PRSS21
